Ralimetinib dimesylate_A549
Homo sapiens, Harmonizome dataset Tahoe Therapeutics Tahoe 100M Perturbation Atlas

Ralimetinib dimesylate perturbation in A549 cell line (Tahoe Therapeutics)

Set type: drug perturbation
Association: gene-drug perturbation associations by differential expression of gene following drug perturbation
Measurement: gene expression by RNA-seq

Increased expression (100):
- HSP90AA1 (heat shock protein 90 alpha family class A member 1)
- ARHGAP26 (Rho GTPase activating protein 26)
- VIM (vimentin)
- RPS17 (ribosomal protein S17)
- RPL12 (ribosomal protein L12)
- SMYD3 (SET and MYND domain containing 3)
- RPL37A (ribosomal protein L37a)
- NAV2 (neuron navigator 2)
- HSP90AB1 (heat shock protein 90 alpha family class B member 1)
- RPS3 (ribosomal protein S3)
- KIRREL3 (kirre like nephrin family adhesion molecule 3)
- RPL26 (ribosomal protein L26)
- ALCAM (activated leukocyte cell adhesion molecule)
- TRIO (trio Rho guanine nucleotide exchange factor)
- RPS19 (ribosomal protein S19)
- RPL18 (ribosomal protein L18)
- NFKBIA (NFKB inhibitor alpha)
- PRELID2 (PRELI domain containing 2)
- SLC35F3 (solute carrier family 35 member F3)
- RPL13A (ribosomal protein L13a)
- RPL23 (ribosomal protein L23)
- CRIM1 (cysteine rich transmembrane BMP regulator 1)
- RPS12 (ribosomal protein S12)
- CMIP (c-Maf inducing protein)
- FLNA (filamin A)
- IMMP2L (inner mitochondrial membrane peptidase subunit 2)
- SLC25A37 (solute carrier family 25 member 37)
- SRGAP1 (SLIT-ROBO Rho GTPase activating protein 1)
- RPS7 (ribosomal protein S7)
- IGF1R (insulin like growth factor 1 receptor)
- FEZ2 (fasciculation and elongation protein zeta 2)
- KLF6 (KLF transcription factor 6)
- ANKRD33B (ankyrin repeat domain 33B)
- TNFAIP2 (TNF alpha induced protein 2)
- DCBLD2 (discoidin, CUB and LCCL domain containing 2)
- PPP1R15A (protein phosphatase 1 regulatory subunit 15A)
- RPL31 (ribosomal protein L31)
- EIF3A (eukaryotic translation initiation factor 3 subunit A)
- PLCB4 (phospholipase C beta 4)
- SON (SON DNA and RNA binding protein)
- CAVIN1 (caveolae associated protein 1)
- RPL35A (ribosomal protein L35a)
- SET (SET nuclear proto-oncogene)
- DST (dystonin)
- HIVEP2 (HIVEP zinc finger 2)
- NAP1L1 (nucleosome assembly protein 1 like 1)
- CHD9 (chromodomain helicase DNA binding protein 9)
- PTPRF (protein tyrosine phosphatase receptor type F)
- RPLP2 (ribosomal protein lateral stalk subunit P2)
- CDK6 (cyclin dependent kinase 6)
- RPL4 (ribosomal protein L4)
- CD46 (CD46 molecule)
- SAMD4A (sterile alpha motif domain containing 4A)
- LOC102724023 (glutamine amidotransferase class 1 domain containing 3B)
- SCAPER (S-phase cyclin A associated protein in the ER)
- HSPD1 (heat shock protein family D (Hsp60) member 1)
- ANP32B (acidic nuclear phosphoprotein 32 family member B)
- KRT8 (keratin 8)
- TRPM7 (transient receptor potential cation channel subfamily M member 7)
- PLEC (plectin)
- RPL27 (ribosomal protein L27)
- ANGPTL4 (angiopoietin like 4)
- HNRNPH1 (heterogeneous nuclear ribonucleoprotein H1)
- EXOC6B (exocyst complex component 6B)
- PA2G4 (proliferation-associated 2G4)
- NRIP1 (nuclear receptor interacting protein 1)
- LPP (LIM domain containing preferred translocation partner in lipoma)
- STRBP (spermatid perinuclear RNA binding protein)
- SLC39A11 (solute carrier family 39 member 11)
- SDCCAG8 (SHH signaling and ciliogenesis regulator SDCCAG8)
- RPS4X (ribosomal protein S4 X-linked)
- TPI1 (triosephosphate isomerase 1)
- MINK1 (misshapen like kinase 1)
- SRRM2 (serine/arginine repetitive matrix 2)
- YWHAZ (tyrosine 3-monooxygenase/tryptophan 5-monooxygenase activation protein zeta)
- ASPH (aspartate beta-hydroxylase)
- ACTN4 (actinin alpha 4)
- NR6A1 (nuclear receptor subfamily 6 group A member 1)
- RACK1 (receptor for activated C kinase 1)
- COL7A1 (collagen type VII alpha 1 chain)
- AHNAK (AHNAK nucleoprotein)
- NPM1 (nucleophosmin 1)
- TPM3 (tropomyosin 3)
- BDP1 (BDP1 general transcription factor IIIB subunit)
- PHF14 (PHD finger protein 14)
- CALM1 (calmodulin 1)
- TSPAN15 (tetraspanin 15)
- RPL36 (ribosomal protein L36)
- FAR1 (fatty acyl-CoA reductase 1)
- RABGAP1L (RAB GTPase activating protein 1 like)
- WWOX (WW domain containing oxidoreductase)
- DOCK5 (dedicator of cytokinesis 5)
- RPL35 (ribosomal protein L35)
- DGKD (diacylglycerol kinase delta)
- HSPA1A (heat shock protein family A (Hsp70) member 1A)
- HERC1 (HECT and RLD domain containing E3 ubiquitin protein ligase family member 1)
- DNAH14 (dynein axonemal heavy chain 14)
- RBFOX2 (RNA binding fox-1 homolog 2)
- RBMS3 (RNA binding motif single stranded interacting protein 3)
- UTRN (utrophin)

Decreased expression (100):
GAPDH, AKAP12, PDE4D, IGFBP3, NDRG1, ACTG1, UBC, FTH1, PABPC1, IGFBP4, HSP90B1, STC1, ITGB1, TM4SF1, GRB10, GOLGA4, MDM2, FNDC3B, RPS6, HSPA5, SPAG9, POTEF, MT1X, ERO1A, SERPINE1,
P4HB, ELL2, PARD3, KCTD9, BASP1, USP3, PHLDB2, FLNB, PTGS2, RPS2, AUTS2, EXT1, FBXO11, CA12, AKR1C2, CANX, SOD2, LOC112694756, NAMPT, WASF2, PDE10A, KRT81, PLOD2, GPRC5A, RAB1A,
EIF1, NGLY1, ADM, CD55, ERRFI1, PITPNC1, KDM3A, RPS11, SPTBN1, DUSP5, MAP1B, ITGA2, PTPRJ, S100A10, CSGALNACT1, GFPT1, MAP1LC3B, ACBD3, IQGAP1, RPS23, IER3, LOXL2, TANC2, BTG1, TBC1D8,
PKM, TFPI, PAPPA, CALU, VMP1, HELZ, OPTN, ERC2, VCL, ANXA2, SEC31A, P4HA1, RRBP1, TAX1BP1, WAC, KYNU, FA2H, ADAM17, COPB1, RAI14, EIF4A1, GLG1, CEMIP, RICTOR, PDIA6
